Organism: Rattus norvegicus
Source: Enrichr library DrugMatrix
Set type: genes differentially expressed in rat or human cells and tissues after a compound
Resource: https://ntp.niehs.nih.gov/drugmatrix/

Up-regulated or higher (275):
Pgam1 Btbd1 Igfbp5 Igfbp2 Rab11a Abcf2 Rraga Nkain4 Optn Lgi3 Rit2 Sod1 Polr2g Selenop Mypop Aifm3 Psma4 Cryzl1 Tmem50b Mrps5 Zeb1 Copz1 Tubb4b Mrfap1 Slc48a1
Ip6k1 Mvk Slc38a2 Map4k2 Stip1 Rpl39 Pan3 Prex1 Kat2b Puf60 Camta2 Pmp22 Psma6 Ndufs7 Sncg Sdhb Pfkl Mif Anapc2 Ednrb Mmd2 Ppa1 Pip5k1c Clu Rhog
Hnrnpk Lsm14a Idh3g Ttc19 Aldh3a2 Atp6v1c1 Pfdn5 Phpt1 Pip4k2a Ckap5 Nedd8 Use1 Cnp Git2 Dab2ip Rdh14 Kctd1 Ncoa1 Btf3 Tmem59l Tprg1l Rims1 Ypel3 Copa Zfp330
Plcg1 Cox5a Txn1 Pkp4 Baz1b Furin Alg2 Snrnp27 Col9a2 Macroh2a1 Ythdf3 Rmnd5a C1qbp Arhgap21 Sparc Gprc5b Cops9 Nme3 Dbndd2 Exosc7 Ptgds Penk Paqr6 Rps10 C17h6orf62-ps1
Ppfia4 Tpd52l1 Ap1s2 Nisch Hspe1 Pcsk1n Npc2 Marchf6 Phlda3 Trappc1 Rps3a Btbd2 Micos10 Ppp1r14a LOC685548 Axin1 Hpcal1 Tspan3 Timm13 Ndufb11 Plk2 Gtf3c1 Rpl10 Pdrg1 Mrps24
Rpl23 Son Acsl3 Sf3b2 Pnp Nnat Zfp219 Rps6 Atp5pb Snx5 Osbpl9 Pttg1ip Mbd3 Mrps25 Rpp30 Cd63 Txnip Itih3 Vim Atp5mc3 Fez1 Abca2 Rhot1 Itm2c Phldb1
Tcp1 Ube2v2 Bhlhe41 Timm17a Stmn1 Tpt1 Rap1gap Usf2 Msl2 Nrbp2 Ccdc136 Hspa8 Gstp1 Araf Ctdsp1 Nedd4 Csrp1 Rps19 RGD1561181 Prps1 Tmpo Pfdn1 Pbx3 Churc1 Hnrnpm
Laptm4b Bloc1s2 Msmo1 Brox Psmb3 Apoa1 Trappc2l Tob2 Asic3 Acadvl Brpf1 Syt4 Naxe Tmem38a Rpl10a S100b S100a16 Hcfc1r1 Rnd2 Usp5 Psmd4 Eif2s1 Mrpl17 Wbp2 Scn1b
Plekhb1 Il16 Trim3 Dlc1 Cdc50a Ldhb Slc20a1 Fbxw11 Bsg Tsen34 Ddx1 Chpf Macrod1 Cope Septin4 Prdx2 Dmac1 Nap1l4 Tppp3 Ccdc12 Tbca Ppp1cc Rps15 Abcc1 Wscd1
Cbln1 Dpp7 Map3k12 Tuba1b Tmem50a Rps17 Dennd5a Slc6a1 Rps11 Timp4 Tyrobp Aldoc Lamtor1 Chkb Apoe Hprt1 Cadps2 Ufsp2 Pgk1 Ndufa5 Fbxo2 Med25 Slc12a2 Atp5mc2 Cox7a2l
Pitpnb Rnf8 Atp1a3 Synj1 Npm1 C1h11orf58 S100a13 Ddc Reln Mt3 Itga7 Atp6v1h Ndrg4 Ndufb8 Cops4 Eif5 Hspa5 Popdc2 Nrep Cnksr2 Serpini1 Vps29 Acly Hipk1 Cisd1

Down-regulated or lower (325):
Acta2, Adora1, Adora3, Adsl, Auh, Agrn, Ahdc1, Akap11, Alas1, Amfr, Ank2, Ankrd13c, Ap2m1, Apba2, Aqp4, Arcn1, Arhgap11a, Arl2bp, Arl8b, Arpc1a, Arpp21, Atp1a2, Atp1b1, Atp2b1, Atp5f1a,
Atp5f1c, Atp5mc1, Atp6v0b, Atp6v1a, Atrnl1, Babam2, Bag6, Baiap2, Banf1, Bcas1, Bex3, Brk1, Bsn, Btbd10, Btbd8, C1qtnf4, Cabp1, Cacna2d1, Cacnb3, Calb1, Calm2, Calm3, Camk2a, Camk2b, Camk2n1,
Cbln2, Ccn3, Ccng1, Ccnt2, Ccs, Cept1, Cfl1, Chchd3, Chmp5, Chst10, Chst2, Cic, Cldnd1, Clta, Cltc, Cnrip1, Cort, Cox14, Cox7b, Cplx2, Crym, Ctxn1, Cx3cl1, Cxxc5, Cyp51,
Ddn, Ddx24, Ddx6, Dkk3, Dlgap4, Dpcd, Dyrk2, Egr4, Eif3a, Eif5b-ps1, Elfn2, Elmod1, Emc10, Enc1, Epha4, Epha5, Esd, Etv5, Ewsr1, Faap24, Fabp7, Faim2, Fam107a, Ar, Fkbp1a,
Fmnl1, Fth1, Fyttd1, Gabrb3, Galnt16, Gap43, Gda, Gdf1, Gja1, Glod5, Glrx3, Glul, Gnao1, Gnb1, Gng3, Gpm6a, Gpm6b, Gpr85, Gria2, Grik5, Grm3, Gsta2, Hand1, Herc3, HIAT1,
Hk1, Hmga2, Hmgb1, Hmgcr, Hp1bp3, Hpca, Hrh3, Hsbp1, Hypk, Ibsp, Id2, Impact, Inhbe, Kcna2, Kcnb1, Kcnq3, Kifap3, Klc1, Large1, Ldb2, Ldhal1, Lin7b, Lmo4, LOC120102456, Lrrc4b,
Lrrc7, Lzts1, Macir, Mal2, Map1b, Mapk10, Mapk8ip1, Mapt, Marcks, Mbp, Med1, Meg3, Mgll, Micu3, Mlip, Mllt6, Mmp2, Mob4, Mtpn, Nap1l1, Ncald, Ncdn, Ncoa3, Ndfip1, Ndufs6,
Negr1, Nell2, Nfib, Nptn, Nptxr, Npy, Nrsn1, Nsf, Nsmf, Nudt3, Nudt4, Opcml, Os9, Pabir1, Pacc1, Park7, Pcbp1, Pcdha4, Pcsk7, Pde10a, Pdia3, Pex2, Pfdn2, Pgbd5, Pgm2l1,
Phyhip, Pkig, Pklr, Plcb1, Pld2, Plpp3, Plpp6, PMF31, Ppp1cb, Ppp1r9b, Ppp2cb, Ppp3ca, Ppp3cb, Ppp3r1, Prickle1, Prkar1a, Prph, Prrt1, Psat1, Psmb4, Ptn, Ptprn2, Pts, Pum2, Qki,
R3hdm1, Rab6a, Rab6b, Ran, Rapgef4, Rasa3, Rasl10b, Rbbp7, Rgs4, Rnase4, Rnf187, Rpl29, Rpl35a, Rpl6, Rps6kl1, Rps7-ps20, Rps8, Rpsa, Rybp, Scd2, Scg3, Scg5, Scn3b, Scn4a, Sdcbp,
Sec11a, Secisbp2l, Sert1, Sh3bgrl3, Sirt2, Slc17a7, Slc25a4, Slc30a9, Slc39a10, Slc6a18, Smad5, Smap2, Sncb, Snn, Snw1, Spag9, Sparcl1, Spetex2gl1, Spop, Sptbn1, Sptbn2, Src, Srsf5, Stard7, Stau2,
Stmn2, Strn4, Stx1b, Sulf2, Sv2b, Swi5, Syndig1, Sypl1, Syt17, Syt5, Tacr1, Tcf4, Tgoln2, Thada, Thra, Timm10b, Tmed9, Tnfsf12, Tnks2, Tollip, Tomm20, Top1, Trappc2, Trim2, Tspyl4,
Ttc7b, Ttyh1, Tubb2a, Tusc3, Txndc12, Tyro3, Ubl3, Uchl1, Unc5a, Uqcrc2, Uqcrh, Usp14, Vdac2, Vdac3, Vegfa, Vsnl1, Wdr1, Wsb2, Yars1, Ywhae, Ywhag, Ywhah, Zc3h15-ps3, Zfhx4, Zfp180

Gene set: Carbachol-15 mg/kg in Water-Rat-Brain-5d
